Organism: Homo sapiens
Source: Harmonizome dataset CMAP Signatures of Differentially Expressed Genes for Small Molecules
Set type: small molecule perturbation
Association: gene-small molecule associations by differential expression of gene following small molecule perturbation
Measurement: gene expression by microarray

Increased expression (100):
- RAB35 (RAB35, member RAS oncogene family)
- PKP4 (plakophilin 4)
- BCKDHB (branched chain keto acid dehydrogenase E1 subunit beta)
- STOML1 (stomatin like 1)
- RPL18 (ribosomal protein L18)
- ZHX3 (zinc fingers and homeoboxes 3)
- SETDB1 (SET domain bifurcated histone lysine methyltransferase 1)
- EPHB2 (EPH receptor B2)
- ALDH1B1 (aldehyde dehydrogenase 1 family member B1)
- SERGEF (secretion regulating guanine nucleotide exchange factor)
- GPR85 (G protein-coupled receptor 85)
- CA9 (carbonic anhydrase 9)
- MIIP (migration and invasion inhibitory protein)
- LRP3 (LDL receptor related protein 3)
- LAMP1 (lysosome associated membrane protein 1)
- ITGA2B (integrin subunit alpha 2b)
- ASPHD1 (aspartate beta-hydroxylase domain containing 1)
- FUT4 (fucosyltransferase 4)
- TAF1B (TATA-box binding protein associated factor, RNA polymerase I subunit B)
- PHF20L1 (PHD finger protein 20 like 1)
- MECOM (MDS1 and EVI1 complex locus)
- PDS5B (PDS5 cohesin associated factor B)
- CNNM2 (cyclin and CBS domain divalent metal cation transport mediator 2)
- C6orf47 (chromosome 6 open reading frame 47)
- IPPK (inositol-pentakisphosphate 2-kinase)
- CDH8 (cadherin 8)
- EML2 (EMAP like 2)
- CUL9 (cullin 9)
- HEMK1 (HemK methyltransferase 1, mitochondrial release factors N(5)-glutamine)
- TMEM70 (transmembrane protein 70)
- TRMO (tRNA methyltransferase O)
- PKD1 (polycystin 1, transient receptor potential channel interacting)
- TMA16 (translation machinery associated 16 homolog)
- KCTD15 (potassium channel tetramerization domain containing 15)
- GLS2 (glutaminase 2)
- TMEM231 (transmembrane protein 231)
- ADAM23 (ADAM metallopeptidase domain 23)
- CORO2A (coronin 2A)
- FARS2 (phenylalanyl-tRNA synthetase 2, mitochondrial)
- TUBD1 (tubulin delta 1)
- NR2C1 (nuclear receptor subfamily 2 group C member 1)
- MEF2D (myocyte enhancer factor 2D)
- VPS33A (VPS33A core subunit of CORVET and HOPS complexes)
- NXPE3 (neurexophilin and PC-esterase domain family member 3)
- CLBA1 (clathrin binding box of aftiphilin containing 1)
- EXOSC2 (exosome component 2)
- GRIK5 (glutamate ionotropic receptor kainate type subunit 5)
- ST6GALNAC4 (ST6 N-acetylgalactosaminide alpha-2,6-sialyltransferase 4)
- TRIO (trio Rho guanine nucleotide exchange factor)
- PDCD6 (programmed cell death 6)
- STMN1 (stathmin 1)
- SNAPC4 (small nuclear RNA activating complex polypeptide 4)
- SYP (synaptophysin)
- RNF125 (ring finger protein 125)
- ITGB5 (integrin subunit beta 5)
- KCTD17 (potassium channel tetramerization domain containing 17)
- C1S (complement C1s)
- SUGP1 (SURP and G-patch domain containing 1)
- HLX (H2.0 like homeobox)
- FAT4 (FAT atypical cadherin 4)
- TBC1D22A (TBC1 domain family member 22A)
- ZNF428 (zinc finger protein 428)
- CDK10 (cyclin dependent kinase 10)
- CENPO (centromere protein O)
- CALD1 (caldesmon 1)
- PACS1 (phosphofurin acidic cluster sorting protein 1)
- FEM1B (fem-1 homolog B)
- KRT6B (keratin 6B)
- ADCK2 (aarF domain containing kinase 2)
- ARAP1 (ArfGAP with RhoGAP domain, ankyrin repeat and PH domain 1)
- DRC9 (dynein regulatory complex subunit 9)
- SAFB2 (scaffold attachment factor B2)
- CLEC11A (C-type lectin domain containing 11A)
- SFTPB (surfactant protein B)
- IQCK (IQ motif containing K)
- TREM1 (triggering receptor expressed on myeloid cells 1)
- CD247 (CD247 molecule)
- PCYT1A (phosphate cytidylyltransferase 1A, choline)
- USP34 (ubiquitin specific peptidase 34)
- SEMA3F (semaphorin 3F)
- CNTNAP1 (contactin associated protein 1)
- SYNGR1 (synaptogyrin 1)
- ATF5 (activating transcription factor 5)
- NPY1R (neuropeptide Y receptor Y1)
- TRDMT1 (tRNA aspartic acid methyltransferase 1)
- CNR2 (cannabinoid receptor 2)
- SIRT3 (sirtuin 3)
- PRKCB (protein kinase C beta)
- SLCO3A1 (solute carrier organic anion transporter family member 3A1)
- TNS1 (tensin 1)
- IFI6 (interferon alpha inducible protein 6)
- PIGR (polymeric immunoglobulin receptor)
- ZNF778 (zinc finger protein 778)
- ENTPD3 (ectonucleoside triphosphate diphosphohydrolase 3)
- COLGALT2 (collagen beta(1-O)galactosyltransferase 2)
- SCNN1A (sodium channel epithelial 1 subunit alpha)
- RUNDC3A (RUN domain containing 3A)
- ADGRL2 (adhesion G protein-coupled receptor L2)
- WDTC1 (WD and tetratricopeptide repeats 1)
- ULK2 (unc-51 like autophagy activating kinase 2)

Decreased expression (96):
- ACSL4 (acyl-CoA synthetase long chain family member 4)
- ADAM15 (ADAM metallopeptidase domain 15)
- ADGRB2 (adhesion G protein-coupled receptor B2)
- ALDH3A1 (aldehyde dehydrogenase 3 family member A1)
- ANKFY1 (ankyrin repeat and FYVE domain containing 1)
- ARPIN (actin related protein 2/3 complex inhibitor)
- ARRB1 (arrestin beta 1)
- ATAD5 (ATPase family AAA domain containing 5)
- ATAT1 (alpha tubulin acetyltransferase 1)
- ATG10 (autophagy related 10)
- ATG2B (autophagy related 2B)
- BANK1 (B cell scaffold protein with ankyrin repeats 1)
- BCL11B (BCL11 transcription factor B)
- BEX4 (brain expressed X-linked 4)
- BMP4 (bone morphogenetic protein 4)
- BNC2 (basonuclin zinc finger protein 2)
- BRINP2 (BMP/retinoic acid inducible neural specific 2)
- C22orf46P (chromosome 22 open reading frame 46, pseudogene)
- CCNP (cyclin P)
- CD70 (CD70 molecule)
- CDKN2D (cyclin dependent kinase inhibitor 2D)
- CRISPLD2 (cysteine rich secretory protein LCCL domain containing 2)
- CWF19L1 (CWF19 like cell cycle control factor 1)
- DBNDD1 (dysbindin domain containing 1)
- DCAF13 (DDB1 and CUL4 associated factor 13)
- DNAJA4 (DnaJ heat shock protein family (Hsp40) member A4)
- DNAJC28 (DnaJ heat shock protein family (Hsp40) member C28)
- DUSP13B (dual specificity phosphatase 13B)
- EIF5A2 (eukaryotic translation initiation factor 5A2)
- ERAP2 (endoplasmic reticulum aminopeptidase 2)
- ETV6 (ETS variant transcription factor 6)
- FAM50B (family with sequence similarity 50 member B)
- FBXW4P1 (F-box and WD repeat domain containing 4 pseudogene 1)
- FKBP1B (FKBP prolyl isomerase 1B)
- FMO4 (flavin containing dimethylaniline monoxygenase 4)
- FZD7 (frizzled class receptor 7)
- GAREM1 (GRB2 associated regulator of MAPK1 subtype 1)
- GARRE1 (granule associated Rac and RHOG effector 1)
- GMIP (GEM interacting protein)
- GNL3LP1 (G protein nucleolar 3 like pseudogene 1)
- HDHD3 (haloacid dehalogenase like hydrolase domain containing 3)
- HHLA1 (HHLA1 neighbor of OC90)
- HLA-DMB (major histocompatibility complex, class II, DM beta)
- IQCC (IQ motif containing C)
- IRAK4 (interleukin 1 receptor associated kinase 4)
- KIAA1549L (KIAA1549 like)
- KLHL12 (kelch like family member 12)
- LGALS4 (galectin 4)
- LIPG (lipase G, endothelial type)
- LRRK1 (leucine rich repeat kinase 1)
- MACO1 (macoilin 1)
- MFHAS1 (multifunctional ROCO family signaling regulator 1)
- MILR1 (mast cell immunoglobulin like receptor 1)
- MINDY3 (MINDY lysine 48 deubiquitinase 3)
- MPDU1 (mannose-P-dolichol utilization defect 1)
- MXD3 (MAX dimerization protein 3)
- NABP1 (nucleic acid binding protein 1)
- NFKBIL1 (NFKB inhibitor like 1)
- NKX3-2 (NK3 homeobox 2)
- PARM1 (prostate androgen-regulated mucin-like protein 1)
- PDGFRL (platelet derived growth factor receptor like)
- PGCKA1 (PDCD10 and GCKIII kinases associated 1)
- PGGT1B (protein geranylgeranyltransferase type I subunit beta)
- PGPEP1 (pyroglutamyl-peptidase I)
- PLEKHA2 (pleckstrin homology domain containing A2)
- POM121 (POM121 transmembrane nucleoporin)
- RAB23 (RAB23, member RAS oncogene family)
- RAI2 (retinoic acid induced 2)
- SCRG1 (stimulator of chondrogenesis 1)
- SERPINB8 (serpin family B member 8)
- SLC25A40 (solute carrier family 25 member 40)
- SLC41A3 (solute carrier family 41 member 3)
- SNRPN (small nuclear ribonucleoprotein polypeptide N)
- ST3GAL5 (ST3 beta-galactoside alpha-2,3-sialyltransferase 5)
- STAC (SH3 and cysteine rich domain)
- SYTL2 (synaptotagmin like 2)
- TAF4B (TATA-box binding protein associated factor 4b)
- THBS3 (thrombospondin 3)
- TIPARP (TCDD inducible poly(ADP-ribose) polymerase)
- TMC7 (transmembrane channel like 7)
- TMEM156 (transmembrane protein 156)
- TMEM183A (transmembrane protein 183A)
- TNFRSF13B (TNF receptor superfamily member 13B)
- TUBGCP5 (tubulin gamma complex component 5)
- UEVLD (UEV and lactate/malate dehyrogenase domains)
- ULBP2 (UL16 binding protein 2)
- USP6NL (USP6 N-terminal like)
- WDR33 (WD repeat domain 33)
- WDR62 (WD repeat domain 62)
- ZBTB39 (zinc finger and BTB domain containing 39)
- ZNF227 (zinc finger protein 227)
- ZNF230 (zinc finger protein 230)
- ZNF665 (zinc finger protein 665)
- ZNF667 (zinc finger protein 667)
- ZNF671 (zinc finger protein 671)
- ZNF747 (zinc finger protein 747)

Gene list: BCB000040-7493
